SAP30
Homo sapiens, Harmonizome dataset LINCS L1000 CMAP CRISPR Knockout Consensus Signatures

Sin3A-associated protein, 30kDa. Histone acetylation plays a key role in the regulation of eukaryotic gene expression. Histone acetylation and deacetylation are catalyzed by multisubunit complexes. The protein encoded by this gene is a component of the histone deacetylase complex, which includes SIN3, SAP18, HDAC1, HDAC2, RbAp46, RbAp48, and other polypeptides. This complex is active in deacetylating core histone octamers, but inactive in deacetylating nucleosomal histones. A pseudogene of this gene is located on chromosome 3. [provided by RefSeq, Jul 2008] (NCBI Entrez Gene Database, 8819)

Link: https://ncbi.nlm.nih.gov/gene/8819
Set type: gene perturbation
Association: gene-gene associations by differential expression of gene A following perturbation of gene B
Measurement: gene expression by L1000 assay

Increased expression (250):
ACAT2, S100A8, PLN, CEP15, MS4A6A, COMMD8, ENOPH1, DNMT3A, S100A9, TFF3, RPS4Y1, OLFM4, ARPP19, CDH3, NEBL, TXNDC9, LGALS13, PCP4, TLR4, GNG10, LYZ, DACH1, SNCA, PRKACB, SERPINF1,
SEC23A, EPHB2, RTN1, EVI2A, MARCKSL1, MAP7, LGR5, SRGN, GCA, THBS1, RNASE6, CSTA, MAD2L1, GCHFR, TMEM14A, DPYSL2, TOX3, DCK, DACT1, COPS4, CCR2, GINS2, RAB32, GALNT3, SUPV3L1,
KIF20A, TMSB15A, WSB2, UBE2N, CDC42EP3, MMP12, CCNB1IP1, CST3, POLE2, S100A2, PAK1, RANBP1, LST1, MAPKAPK3, PCLO, CEMIP, NUAK1, RNF43, LMO3, FERMT1, MCM6, PHLDA2, AMH, UTP18, ACKR3,
NSL1, TMX1, SPTSSA, PHTF2, H2AZ1, ACTL6A, CENPU, MNDA, SPINK4, SDHAF3, KRT19, PLOD2, CD200, SAP30, EFHD2, PRIM1, CIAO3, GPX2, SERPINA1, FGL2, SPOCK1, NTAQ1, PPP3CB, FABP6, MYCL,
HPRT1, NREP, STEAP1, PAK1IP1, REG1B, AKR1C3, SCD, HPCAL1, SNX10, CLEC10A, MS4A4A, MSMO1, ASPN, EEF1E1, TCEAL1, TP53TG1, CCNB1, MGAT2, HMGB2, CCNE2, TCEAL2, LMNB1, ABHD10, LSM2, TFF1,
HAUS4, FGF13, HBB, ENC1, MRPL48, PLAT, AP1M2, WASHC3, REG1A, MRPL13, PDLIM3, GZMK, ZNF652, FASN, HEPH, S100P, KRT20, PPP2R3C, PTPRD, NPM3, CLCA1, CDC7, FCN1, CCNA2, RHOB,
NUP85, DCXR, PPM1H, CRYL1, VCAN, NFE2L3, SAMSN1, NETO2, AGR2, TLR2, CENPX, MLF1, NSF, AKR7A3, TMEM14B, CPE, OIP5, SEC24D, DCUN1D4, NQO1, HADHA, C1QTNF3, TSPAN1, IL7, MARCHF1,
G3BP2, CNTNAP2, RPA3, PPP3CA, SLC37A4, ECT2, HHEX, CD48, EXOSC4, EAF2, PCLAF, ATXN1, TIMM9, TMPO, RLIG1, VBP1, ITGA4, EPB41L4B, BIRC5, DSCC1, HMGB3, PKIA, REG3A, ANKRD49, RRM2,
LGALS1, APOBEC3B, SLC15A2, CD300A, CDH11, PPA2, SYNGR3, SNX7, SNAI2, DEFA6, SKIC8, FCGR2B, HSD11B2, NQO2, CLEC7A, DLGAP5, RP2, SRP9, TMED7, CDC45, IPO13, ELOVL6, HNMT, PSMB3, GNAO1,
CLEC4A, MB, ZFAND1, LEFTY1, ANOS1, ENO2, AIF1, ALPL, LY86, BNIP3, CD2, TPK1, FOXA2, IRF6, SDC1, DEFA5, PLEK2, NME1, ATP8A1, FCER1G, SULF1, TBC1D9, BASP1, POLR1D, RPS5

Decreased expression (250):
XIC, SLPI, IFI27, SIRT3, IGF2BP3, HSPA1A, MGLL, LGALS3BP, BST2, MBD1, DUSP5, C3, TFPI2, SERPINB2, KRT14, NEAT1, SFRP1, MT1E, AQP1, CDIPT, OXTR, CPM, DNAJA3, FGF9, CEBPA,
DKK1, GSTP1, ATF3, TM9SF3, TENT5A, STC2, CRYAB, SEC62, PKD1P1, IRS2, CLU, PPL, ASS1, VTCN1, GPM6B, EFNB2, KRT23, KLK5, MX1, SCGB2A1, KLK10, CD40, NPIPA1, ADAM10, EIF5B,
SERPING1, GABRP, MET, GAPDH, USP47, IER5, MT1M, PCSK5, RBPMS, STAT6, ADGRG2, KLK11, CNOT4, RAB11FIP1, ITIH5, PALMD, CTSA, CRCT1, MT1H, INHBB, TACSTD2, TFAP2C, LAMP1, AMOTL2, DNAJB2,
EGR1, IFITM1, MT1X, HEATR1, PRKD2, RABAC1, MT1HL1, HMOX1, AQP3, DEFB1, CHAC1, KDM5A, RBMS1, ABCA8, KIF13B, FUS, TNFRSF10B, PFKFB3, LAMC1, ZNF281, MMP7, GOLGB1, SERPINA3, SCGB2A2, PILRB,
KLF6, MAOB, SIK1, LRRFIP1, ARHGEF7, RETREG3, KRT5, MT1G, RASA4, MTUS1, ANXA1, PRDX1, PDZD2, GPNMB, CDH2, BRD4, MT1F, ACADVL, FNBP4, DSP, GABARAPL1, FOXO1, PPP1R15A, SCGB1D2, HERC6,
ATF4, NBPF10, FGFR1, CDKN1A, FGB, CEBPB, FBLN5, CHMP2A, RREB1, SOX4, IGFBP6, WNK1, IFI44L, TNFSF10, ESR1, EMP1, MVP, IFIT1, GNAS, ITGB3, PTGS1, MT2A, RND3, SEPHS2, CAV1,
PPIG, CREB3L2, TFPI, PCDH9, JAK1, GAS1, EIF6, SLC30A1, FOSB, THOC2, SRSF5, CXCL14, MSL1, RRBP1, NFKBIA, GOLGA8A, KLK7, APOL2, KLF5, SLC16A1, CHEK2, RHOF, E2F2, DDX17, MSX1,
IGF2R, KRT16, CXCL5, USP6NL, MRC2, SLC18A1, USP9X, NOTCH2, IGHMBP2, C1S, DOCK9, EGFR, WBP4, PLAUR, ZNF395, NXF1, PIP, APOL1, AHNAK, MYC, PINK1, EDN3, KRT17, LCP1, CITED2,
IFIT3, COL6A1, EGR2, SLC7A5, BAZ2A, CXCL8, ABLIM1, GLA, KRT15, WAPL, SGK1, ABCC3, CFB, ADM, NR3C1, TNS1, MYBPC1, LAMB1, BRD2, OLFML2A, BTG1, MXRA5, MAFF, UBE2H, CD151,
TNFAIP6, ALDH8A1, PMAIP1, DNAJC2, SLC7A1, SLC3A2, CARMIL1, PDHA1, MATN2, RBM26, MARK3, MARF1, TIPARP, FGA, TOP1, ECPAS, NPY1R, STX4, EHD2, BCL3, S100A11, GYS1, PLOD3, KCTD9, HSPA5
